RRBP1
Homo sapiens, CM4AI KOLF21J CRISPRi Gene Perturbation Atlas, Harmonizome

Up-regulated genes (245):
SPATA31H1, SECTM1, FAM90A26, ALDOB, GAST, LRRC52, TRPM5, EBLN1, MEGF9, CIMIP2B, KHDC4, OR51I2, PLCH2, R3HDML, SOWAHB, HS3ST6, MRPS5, FAM90A12, OOSP1, H1-6, PTCHD3, TMPRSS6, MSANTD7, H2AC15, TMCO2,
PDZRN4, TLR8, C12orf56, KHDC3L, GNAZ, ADAM18, LAMA3, HPCAL4, RFC4, ITGB7, AGT, ATF7IP2, KRT79, LAMTOR3, PIK3C2G, TRIM55, COL15A1, GPR50, PPDPFL, HHATL, TWIST1, MEPCE, CD6, SAMD7, ZNF467,
CLXN, ASGR2, STK36, CD8B2, ISLR, SMPD1, OR52N2, VCAM1, FAM9B, VAX2, KCNMA1, OR1F1, PRSS2, GAL3ST4, STRIP2, PRXL2C, BCL2A1, HMGCS2, PCARE, LOC124905976, TCF21, OR52N4, KCNE1, B3GNT8, RNF224,
WFDC9, RTP4, HSPB2, HTD2, ARHGEF25, MUC13, AKR7L, NR4A3, SELENOV, RNF130, FETUB, GPR21, EPO, CENPF, OR2AJ1, CCDC116, PPP1R3G, CACNG1, CCNO, TUBA3D, SEPTIN11, SPRR2B, NTRK2, VSX1, REP15,
CTXND1, HSD17B3, CA6, ZNF518A, APOL3, EVPL, SYS1, KCNT1, TMEM250, EFNA5, LPAR5, SPAG6, LRRC71, RRAD, KCTD4, ASB17, DLK1, C11orf91, POLRMT, SLC22A16, DIPK1B, PLAC8, OR10A2, DDX28, TNS4,
GABRA6, TMEM270, FAM163A, KIF21A, CDCP2, NANOS2, VN1R2, ASB12, WFDC10A, CD209, TOPAZ1, ALG10B, VWA3B, PCP2, CEP120, SMIM22, GPAT2, TAL2, PLET1, POT1, TNFRSF13B, OR51F1, LIAS, HBA2, CAMK2B,
PPP2CB, HEYL, AKNAD1, R3HDM4, OR52E5, CTXND2, MAB21L1, ABHD2, CADPS2, KL, FLI1, PSME3, RBM20, RTN2, PPP1R14D, UBXN11, COX7B2, GNAT3, HMGCLL1, CSNK2A3, NT5M, ARHGAP27, DDX4, GIMAP4, RAB7B,
LYZL6, ASB9, UQCRC2, ROPN1, ACER1, NUCKS1, PADI6, GPR150, GOLGA8N, KCMF1, NIPAL4, ANXA10, H4C14, NR2F1, KCND3, REELD1, RSPH4A, SYTL4, TINAG, RBBP6, SOX18, LETM2, SLC6A20, LAMP5, UTP11,
EPCIP, FBXO17, MSANTD5, CD177, ITGA10, SSX1, OSCP1, SPACA1, TG, THBD, NHERF4, ZNF577, TGM5, KCNA1, CRYGN, CXCL8, PF4V1, ERVV-1, PITX2, COXFA4L3, PRODH2, SPDYE8, CYP4B1, CFAP45, RPL7,
RAD9A, LTB4R2, ENDOU, MAOA, ARMH2, GALNT15, CD27, CACNG5, NYX, MOS, COX4I2, ADAM20, GK3, TRPV5, PCDHGA7, FBXL16, KCNJ1, NGB, H3C14, OR13J1
